Organism: Homo sapiens
Source: Harmonizome dataset CMAP Signatures of Differentially Expressed Genes for Small Molecules
Set type: small molecule perturbation
Association: gene-small molecule associations by differential expression of gene following small molecule perturbation
Measurement: gene expression by microarray

Increased expression (99):
LRP6, CXCR4, TMPRSS2, LINC03124, SCAMP1, ODAD2, POLD4, SNTA1, ECE2, MBNL2, TRIO, ABCA7, RND2, FHL3, RUNX2, FOLR3, ZMYM4, LRCH3, PRRG2, CDKN1C, NTRK3, RAB27B, NELL2, BCL7C, PLCD1,
TBCD, AKAP9, CHRNA3, FNDC3A, CCNG2, PUS7L, PON1, BBOF1, CEACAM21, NUP214, AQP3, MRC2, ATXN2L, TMEM53, PNISR, DTNB, PDE4DIP, METTL25B, CBX8, GTPBP2, WASL, SH2B2, PUS3, PEPD, SLC6A3,
CDK5RAP2, GSK3A, SPINK5, BAZ2A, SRPK2, SPTLC2, TMPRSS5, CD82, SLC16A3, SERPINB9, UTY, KCNJ5, FIP1L1, DXO, ATXN8OS, KCNMB3, ARVCF, HCFC1R1, KXD1, KIR2DL5A, EIF2B3, ZNF609, HTR6, ZNF408, SIGMAR1,
CFAP70, HAND1, TNFAIP3, PRDM11, IFNA17, ARID3A, RAPGEFL1, PTGES, GABBR1, PALLD, COX5B, CDC37L1, ATG13, NUDCD3, SIRPA, MACROH2A2, SEC23A, CA9, TESK2, SLC4A4, CDC37, HLA-DOA, EGR1, IL1R1

Decreased expression (99):
AGPAT3, CIAO3, LOC440895, ZNF211, BACE1, GUSBP3, ZKSCAN4, ANKZF1, SNORA21, CRYAB, COPZ2, GDF2, SURF2, C1QTNF1, NUP58, STAB2, PPIP5K1, BTBD2, KCNJ10, DAGLA, UNC93B1, HLA-J, DYRK3, CHGB, PWP2,
CEBPZ, TNR, CTSE, GMEB1, ABCA3, RGSL1, MXRA5, AMPD2, SP4, MUC2, MAL, MYBL1, USP29, INE1, KLF11, KLHL25, FOLR2, SPRR3, CD3D, AIM2, SCGN, DLK2, FKBP10, FAM222B, ITK,
CEACAM4, MAGOHB, CCR5, EXOSC9, LRRC61, GPR173, TSKU, LZTS3, MYC, LINC00574, POMT2, PADI1, OSGEPL1, AEN, GAS8-AS1, DHX38, ZPBP, STARD13, LTBP2, NSG2, PSTPIP2, MUL1, CSF1R, ARG1, B4GALNT1,
PACS1, PF4, GAB2, XYLT2, ZNF358, CAV3, EGR3, NPY1R, DCUN1D2, MYBPC3, IFIT2, CGREF1, ERF, APBA1, CA7, VEGFD, RAPGEF6, AXIN1, CXCL12, RASIP1, STX1A, SETMAR, FSTL1, HDAC11

Gene set: tamoxifen-375
